Hipsc studied cardiomyopathy vitro based, PMC6312446 (Table1)
Homo sapiens, Enrichr library Table Mining of CRISPR Studies

Study: PMC6312446
Set type: hits from tables of published CRISPR screens

Genes (12):
- TBX20 (T-box transcription factor 20)
- TNNT2 (troponin T2, cardiac type)
- DES (desmin)
- PKP2 (plakophilin 2)
- SCN5A (sodium voltage-gated channel alpha subunit 5)
- RBM20 (RNA binding motif protein 20)
- TPM1 (tropomyosin 1)
- TTN (titin)
- PLN (phospholamban)
- MYBPC3 (myosin binding protein C3)
- MYH7 (myosin heavy chain 7)
- LMNA (lamin A/C)
